# ATG4C

Organism: Homo sapiens
Source: CM4AI KOLF21J CRISPRi Gene Perturbation Atlas, Harmonizome

Up-regulated genes (249):
TTLL8, MNX1, BTBD19, F2RL2, KANK4, PPP2R5B, FGF14, CALR3, LRRC55, ZFX, UBE2J1, TMED9, NDUFB3, LHFPL7, LRRC71, GTF3C3, LRG1, ARMC12, MUC20, BTLA, ANPEP, MAG, GABRD, OR6J1, KCND3,
HMX1, DRC1, NICN1, LRRC4C, AQP4, TBXT, GPR83, GPR63, ACSL5, WFDC6, RABEP2, OSGEPL1, ZDHHC11B, KRTAP13-4, LOXL4, PCDHA11, HCN2, VDAC2, KCNH4, HSD17B13, KLK7, CTF1, CFAP141, CACNA2D4, ACR,
TGM3, ZNF74, CFAP299, FAM131C, PLXNA1, LRRIQ3, SPC25, SMPD1, BCAN, H3C13, NXPE1, PDZK1IP1, PTCHD4, CD200R1, CLCN1, TNFSF4, CD177, NLRP9, SULT1A3, WDR38, CLIC5, P2RX7, HIC1, FLI1, GRM2,
CACTIN, TRPV3, ZNF98, SLC22A6, GABRR2, SLC36A3, OR2A14, MRLN, ADAM29, HAAO, PGA5, PINK1, SPAG4, KCNV1, DYDC1, FLACC1, MAMLD1, ILDR2, UFSP1, NXN, EFHC2, MEIOSIN, DCDC2C, MRPS15, IL6,
NPAT, ACY3, FXR1, CMTM5, RIMS1, ACOX1, IER3, KIF12, STYXL2, PRSS21, CLIC2, RAB41, TKTL1, KLHL6, C18orf63, SLC22A11, VAMP5, TRIM37, NPY2R, TTR, CCDC171, AGO2, ROM1, F5, NRSN1,
LOC122526780, CLDN2, MYOCOS, DDI1, RGSL1, TEX48, GCKR, ASB12, UPK3A, RS1, PCDHB11, PCDH20, STON1, SLITRK1, KLB, PCDHB9, POPDC2, BAIAP3, CDH2, ELFN2, SLC22A10, GOLGA6B, B3GNT4, RPL3L, CYP2J2,
TPSB2, USP26, HBB, COMMD4, TSPAN18, OOSP3, LRRC31, OR2AG1, TOR1B, FAM222A, ANXA9, BCL2L15, RNF167, PRSS51, SCNN1D, TRAPPC9, TUBA4B, SMIM31, CPT2, ASIC3, LRRK2, MYBPHL, VSTM5, HCRTR2, FXN,
FGF9, GALR2, ADH6, AP5M1, ACKR3, HSH2D, PAX8, ADCY4, SPINDOC, FGL2, C8B, NSMF, ITGAL, GIPR, CFC1, PHC3, HSPB6, LRRC39, PLAAT3, MEIKIN, BPIFB1, GRM6, ANKRD63, LTBP3, CYP2E1,
CHST5, SERGEF, TRABD2B, CARD18, RBM44, TRIM42, ZNF132, TMEM271, C10orf90, TNR, CCDC27, STOML3, RNF115, PHETA1, SPEGNB, IL5, HSPA8, DCTD, PCCB, BCL11B, AFM, KIDINS220, ATP1A4, ODF2, LCN10,
HSPE1, HJV, PABPC1L2A, SIT1, PCDHB13, ANKRD9, CST7, GOLGA6L7, KLK6, SVOP, CT55, LGALS9, NLRP3, TUBGCP3, TSPAN1, SPINT4, GLRA3, OR10A4, TRIM4, AXDND1, B3GNT6, GTF2A2, LY96, CPB2
